# CDK1.CDK5.GSK3B CPC017 HEPG2 6H:BRD-K87932577-001-01-6:10

Organism: Homo sapiens
Source: KEA3, L1000FWD kinase drug targets library
Content: genes that change under drugs that target the kinase (L1000)

Genes (452):
ABCA12, ABCA8, ABCB1, ABCC1, ABHD6, ACSL1, ACTR2, ADAMTS5, ADH1B, ADRB2, AHR, AK4, AKR1B1, AKR1C2, AKR1C3, ALDH1A1, ALDH5A1, ALDOA, ALOX5AP, AMDHD2, ANK2, ANP32A, ANXA3, ANXA5, AP2B1,
APLP2, APOC1, APOD, AQP3, AQP9, ARG1, ASAP2, ASS1, ATP10B, ATP11B, ATP6V1D, AUTS2, AXL, B3GNT2, BBX, BCAP31, BCAT1, BCL6, BEX1, BIN1, BTG2, BZW1, CA12, CALM1, CALML5,
CAP2, CAVIN1, CCDC86, CCNB1IP1, CCNF, CD14, CD163, CD40, CD55, CD59, CD69, CDH3, CDK6, CDSN, CEBPA, CEMIP, CEP57, CGA, CHEK2, CHGB, CHI3L2, CIAPIN1, CKAP2, CLC, CLU,
COL1A1, COL4A6, COL6A3, CPB1, CPE, CPT1A, CRIP1, CRYAB, CRYBG3, CSNK2B, CST1, CSTA, CTDSPL2, CTSG, CTSH, CTSZ, CX3CR1, CXCL1, CYBA, CYBRD1, DAAM1, DCT, DDAH1, DDX39A, DENND1B,
DENND2D, DEPTOR, DHRS2, DIP2C, DIPK1A, DKC1, DNAJA3, DNTTIP2, DPT, DPYD, DPYSL2, DR1, DSC1, DSG1, DTX4, DUOX2, DYNLT1, E2F2, EGR3, EHD2, EHD3, EIF3E, ELP1, EMP3, ENPP1,
EPHA3, ERBB2, EXOSC4, FABP4, FABP7, FAM117A, FAM149A, FAS, FCGBP, FGB, FGF9, FGL2, FHL1, FILIP1L, FKBP1B, FLG, FLNA, FOSL1, FOXF1, FOXF2, FOXO1, FSCN1, FXYD5, FZD7, G3BP2,
G6PD, GAB2, GAL, GALNT14, GAS1, GAS6, GATA6, GBA1LP, GCLM, GDPD5, GFUS, GIMAP6, GK, GLDC, GLIPR1, GLO1, GMFG, GPC4, GPER1, GPM6A, GPNMB, GPX1, GPX2, GSDME, GUCY1A1,
GUCY1B1, GUSBP3, HAL, HBB, HECA, HERC6, HES1, HHEX, HLF, HMGA1, HMGN5, HMOX1, HNRNPH1, HOMER3, HSPA2, HSPD1, ICAM2, ID1, ID3, IDI1, IFI6, IFITM1, IGFBP5, IGFBP6, IGHM,
IGL, IL1RAP, IL6, IMPA2, INHBB, INPP4B, INTS3, IPO7, IQGAP2, IRF7, ITGA3, ITM2A, ITPR1, JADE2, JCHAIN, KIF5C, KLHL7, KMO, KRT1, KRT13, KRT14, KRT15, KRT17, KRT2, KRT23,
KRT5, KRT6A, KRT6B, KRT7, KYNU, LAGE3, LAMB1, LAMC2, LAPTM4B, LAPTM5, LCE2B, LGALS1, LGALS3, LGALS4, LGR4, LGR5, LMO2, LORICRIN, LRIG1, LRP5, LTF, LY6D, LY75, M6PR, MAGEA12,
MAGEA3, MAGEA6, MAN1C1, MAOA, MAPT, MCOLN1, MCTP1, MEF2C, METRN, MGAM, MICAL2, MLANA, MMP7, MOXD1, MRPL15, MT1E, MT1F, MT1G, MT1H, MT1HL1, MT1M, MT1X, MT2A, MYCL, MYOT,
N4BP2L2, NCOA3, NELL2, NFIB, NKX2-2, NKX3-1, NNMT, NOTCH2NLA, NOTCH3, NPTX2, NPY, NQO1, NR2F2, NRIP3, NRN1, NSG1, NTRK2, OASL, PACSIN3, PBK, PCSK1N, PCSK6, PDE1A, PDE2A, PEG3,
PELO, PHKA1, PHTF2, PIH1D1, PITX1, PLAAT1, PLAC8, PLK2, PMP22, POF1B, POLR2I, PPL, PPP1R3C, PRAME, PRDX2, PRKACB, PRKAR2B, PRKCQ, PSMD10, PSMG2, PTGDS, PTGER3, PTP4A2, PTPRM, PTPRO,
PWP1, QKI, RAB11FIP1, RAB15, RAB9A, RALGDS, RAP1GAP, RBPJ, RCAN2, RCN3, RFC4, RGS5, RHOB, RHOF, RIN2, RNASE2, RNASE3, RNASET2, RNH1, RPS11, RPS6KA5, S100A14, SAMSN1, SASH1, SATB1,
SCGB2A1, SCUBE2, SELE, SELENOP, SEMA3C, SEMA5A, SERHL2, SERPINB5, SERPINB7, SERPINE1, SERTAD2, SEZ6L2, SFN, SHC1, SHROOM2, SHTN1, SLC16A6, SLC19A2, SLC27A2, SLC27A3, SLC2A5, SLC30A1, SLC39A4, SLC39A8, SLC6A14,
SLCO2A1, SLPI, SMPDL3A, SMYD3, SNX11, SOCS5, SORBS3, SORL1, SOX11, SPINK1, SPINK2, SPRED2, SPRY1, SPTBN1, SRC, SRSF1, SSBP2, ST3GAL5, STC2, STK17A, SUCLA2, TACC1, TAL1, TCEAL9, TFAP2B,
TFCP2, TFF1, TFRC, TGFB1, THSD7A, TIMM9, TIMP3, TLE1, TM4SF1, TMBIM6, TMPRSS3, TNC, TNFAIP2, TOX3, TP53I3, TPBG, TPD52L1, TPPP3, TSKU, TSPAN1, TSPAN12, TSPAN7, TSPAN8, TUBB2A, TUSC3,
TWIST1, TXNIP, TXNRD1, UBE3B, UBL3, UCP2, UGCG, UGDH, VAT1, VCAN, VEGFA, WASHC4, WDR7, WFDC2, WFS1, WT1, XIST, YWHAE, ZBTB18, ZFHX3, ZFP36L2, ZFYVE26, ZIC1, ZNF185, ZNF331,
ZNF91, ZNF93
